Organism: Homo sapiens
Source: Enrichr library LINCS L1000 Chem Pert
Set type: genes differentially expressed after treatment with a drug or compound
Resource: https://clue.io/

Up-regulated or higher (59):
ABI2, ABL1, ARHGAP28, ATP6V0E1, BATF, BTF3P11, C2CD5, CA12, CBFA2T2, CCP110, CFAP45, CHRDL1, CIZ1, CLCN7, CLTA, CRLF1, CTBP2, DIMT1, DNMT1, DSG2, EAPP, EDEM1, EP400, GFUS, GHR,
GNB5, HBS1L, HNRNPA3, HSPA1L, HUNK, HUS1, IGHM, IL16, ITGB5, ITPR1, JUN, KRT31, LAMA2, LILRB3, LMX1B, MSH6, NAXD, NOTCH1, NPTN, PATJ, PKLR, PTPN22, SFRP1, SLC29A1, ST8SIA3,
TANC2, TM4SF1, TMEM109, ZNF783, ZNF79, ZNF83, ZNHIT2, ZNHIT3, ZNHIT6

Down-regulated or lower (33):
ADGRB3, ADM, ALX3, AMIGO2, AP1M2, APMAP, ARG2, ARHGAP25, ARHGAP35, ARMH3, AURKA, B4GALT3, BBX, BLK, BTC, CACNA1I, CALM1, CCL5, CD63, CEP135, CRB1, DRD1, EHMT1, ESS2, FGA,
GCAT, GOLGB1, HLF, NPC1, PPID, PVRIG, SH3BP5, UTP25

Set: CPC014 A549 24H-BRD-U64289953-10.0
